Organism: Homo sapiens
Source: Harmonizome dataset Tahoe Therapeutics Tahoe 100M Perturbation Atlas
Set type: drug perturbation
Association: gene-drug perturbation associations by differential expression of gene following drug perturbation
Measurement: gene expression by RNA-seq

Increased expression (100):
- VEGFA (vascular endothelial growth factor A)
- SFTPA2 (surfactant protein A2)
- HSP90AB1 (heat shock protein 90 alpha family class B member 1)
- NPM1 (nucleophosmin 1)
- TMSB4X (thymosin beta 4 X-linked)
- AKAP12 (A-kinase anchoring protein 12)
- ASPH (aspartate beta-hydroxylase)
- MYH9 (myosin heavy chain 9)
- B2M (beta-2-microglobulin)
- ITGA2 (integrin subunit alpha 2)
- RPS12 (ribosomal protein S12)
- STC2 (stanniocalcin 2)
- PPP1R15A (protein phosphatase 1 regulatory subunit 15A)
- ENO2 (enolase 2)
- CALR (calreticulin)
- HSPA8 (heat shock protein family A (Hsp70) member 8)
- HIVEP2 (HIVEP zinc finger 2)
- IFI27 (interferon alpha inducible protein 27)
- NTN4 (netrin 4)
- MYL6 (myosin light chain 6)
- CALM2 (calmodulin 2)
- SEPTIN9 (septin 9)
- HDGF (heparin binding growth factor)
- BASP1 (brain abundant membrane attached signal protein 1)
- VCL (vinculin)
- TMEM156 (transmembrane protein 156)
- ENO1 (enolase 1)
- HMGB3 (high mobility group box 3)
- RPL37 (ribosomal protein L37)
- MACF1 (microtubule actin crosslinking factor 1)
- FTL (ferritin light chain)
- AHNAK (AHNAK nucleoprotein)
- ATP1B1 (ATPase Na+/K+ transporting subunit beta 1)
- RACK1 (receptor for activated C kinase 1)
- LDHA (lactate dehydrogenase A)
- RPL13A (ribosomal protein L13a)
- MCFD2 (multiple coagulation factor deficiency 2, ER cargo receptor complex subunit)
- TPT1 (tumor protein, translationally-controlled 1)
- SRRM1 (serine and arginine repetitive matrix 1)
- IFI6 (interferon alpha inducible protein 6)
- CSDE1 (cold shock domain containing E1)
- NR3C1 (nuclear receptor subfamily 3 group C member 1)
- SPTBN1 (spectrin beta, non-erythrocytic 1)
- ACTR3 (actin related protein 3)
- TPM3 (tropomyosin 3)
- CDH11 (cadherin 11)
- BNIP3L (BCL2 interacting protein 3 like)
- SRRM2 (serine/arginine repetitive matrix 2)
- BNIP3 (BCL2 interacting protein 3)
- PITPNC1 (phosphatidylinositol transfer protein cytoplasmic 1)
- RASAL2 (RAS protein activator like 2)
- TPI1 (triosephosphate isomerase 1)
- NFE2L1 (NFE2 like bZIP transcription factor 1)
- PDLIM5 (PDZ and LIM domain 5)
- LTBP1 (latent transforming growth factor beta binding protein 1)
- RPS3 (ribosomal protein S3)
- CLIP2 (CAP-Gly domain containing linker protein 2)
- MKI67 (marker of proliferation Ki-67)
- DST (dystonin)
- MAPKAPK2 (MAPK activated protein kinase 2)
- GALNT2 (polypeptide N-acetylgalactosaminyltransferase 2)
- UBR5 (ubiquitin protein ligase E3 component n-recognin 5)
- HLA-A (major histocompatibility complex, class I, A)
- HIPK2 (homeodomain interacting protein kinase 2)
- PNN (pinin, desmosome associated protein)
- TM4SF1 (transmembrane 4 L six family member 1)
- CRIM1 (cysteine rich transmembrane BMP regulator 1)
- RPL26 (ribosomal protein L26)
- EXT1 (exostosin glycosyltransferase 1)
- NPAS2 (neuronal PAS domain protein 2)
- RPL37A (ribosomal protein L37a)
- GPX4 (glutathione peroxidase 4)
- TNIP1 (TNFAIP3 interacting protein 1)
- DUSP6 (dual specificity phosphatase 6)
- RPL3 (ribosomal protein L3)
- PALLD (palladin, cytoskeletal associated protein)
- BZW1 (basic leucine zipper and W2 domains 1)
- YWHAE (tyrosine 3-monooxygenase/tryptophan 5-monooxygenase activation protein epsilon)
- DDIT4 (DNA damage inducible transcript 4)
- ATF4 (activating transcription factor 4)
- TMF1 (TATA element modulatory factor 1)
- RAB10 (RAB10, member RAS oncogene family)
- DSCAM (DS cell adhesion molecule)
- SDC4 (syndecan 4)
- ENAH (ENAH actin regulator)
- RPL4 (ribosomal protein L4)
- NXN (nucleoredoxin)
- S100A9 (S100 calcium binding protein A9)
- CNBP (CCHC-type zinc finger nucleic acid binding protein)
- APLP2 (amyloid beta precursor like protein 2)
- ERRFI1 (ERBB receptor feedback inhibitor 1)
- EIF3A (eukaryotic translation initiation factor 3 subunit A)
- RPS17 (ribosomal protein S17)
- RPL8 (ribosomal protein L8)
- HADHA (hydroxyacyl-CoA dehydrogenase trifunctional multienzyme complex subunit alpha)
- HERC4 (HECT and RLD domain containing E3 ubiquitin protein ligase 4)
- ANP32E (acidic nuclear phosphoprotein 32 family member E)
- WDR33 (WD repeat domain 33)
- INSIG2 (insulin induced gene 2)
- CDC42BPA (CDC42 binding protein kinase alpha)

Decreased expression (100):
PTGS2, CXCL8, FN1, NDRG1, HSPA5, GAPDH, FTH1, RBPJ, RPL35A, POLR2A, PHLDA1, TAS2R14, P4HB, LOC112694756, SPAG9, FNDC3B, GNAS, EGR1, NRG1, GBE1, SYT1, TMSB10, NAMPT, MRPS6, LCORL,
ZSWIM6, S100A6, ITGA1, KPNB1, HMGA1, BIRC6, UGDH, PDIA3, SLC25A37, FBXW11, FNBP1, HILPDA, UBE2D3, RABGEF1, KMT2E, MBD5, RAB7A, MAP3K2, IER3, COG5, CPEB4, TRIO, AP3B1, APBB2, ERO1A,
KDM5B, RPLP1, DNM1L, HPCAL1, NCOA7, IBTK, TM9SF3, CYP1B1, RTN4, SERPINE2, GFPT1, SRP54, WDR45B, NOP58, KCNMA1, PIM3, HDLBP, MORF4L2, ABL2, SDCBP, ZNF207, FAM3C, RPS20, MON2, TSC22D2,
CCNH, SLC5A3, COPB2, RERE, MAP3K5, SEC31A, GLG1, IARS1, RUNX1, VEZT, TFG, CDC27, ZCCHC7, EIF2AK3, ANKRD28, LMAN1, ERO1B, RICTOR, RHOBTB3, ELL2, SLC38A1, NUP58, SMCHD1, GOLPH3L, FOSL1

Gene list: Adagrasib_SW 900
Adagrasib perturbation in SW 900 cell line (Tahoe Therapeutics)
